Gene set: CPC006 MCF7 24H-auranofin-10.0
Species: Homo sapiens
Database: Enrichr library LINCS L1000 Chem Pert
Set type: genes differentially expressed after treatment with a drug or compound
Resource: https://clue.io/

Up-regulated or higher (164):
POLR1HASP, NEUROG3, HNRNPA3, ITGA6, MAPKBP1, ITGA2B, FDFT1, MTHFD2, NPHS1, DTX2, ZFAND5, MIS18A, ZNF148, FAM234B, SLC26A1, OTOF, PMP22, PWP1, RASA3, LAMB4, AAMDC, ALDH3A1, IGHMBP2, KIAA0319, NEMP1,
ZNHIT3, PTMA, PTK2B, ZP2, YME1L1, DICER1, AURKA, TAF4, IFNGR1, IBTK, OR10H2, PNLIPRP2, DDX31, HSPA1L, CEP72, IMPG1, HNF4G, PTPRC, LAP3, ZNF839, HACL2, UTP14A, ADH5, CCND1, RAC2,
ST3GAL6, CCL25, CAPN1, AKAP8L, DDX28, ALG12, AKR1B1, JAK1, CAPG, PRDM1, HNRNPAB, CCR9, PAX4, ATXN2L, ARHGAP33, CAPN10, PSMB1, CAV2, RAB14, CASP10, TGFB2, DDB1, ZNRF4, CCDC59, NCKAP1,
KDM4A, LOX, OPRM1, ZRSR2, ZNF787, ENDOU, VEGFB, MBNL1, ERLIN1, PGAM1, AVEN, MEAK7, ZZEF1, BBS9, NOX4, CACNA1I, AASS, PRKAG2, PBX1, ADAMTS8, CEBPZ, SH3BP5, PLPBP, XRCC4, MAPRE3,
HNRNPH2, CEP76, ITGB2, EPS8, MYCBP2, SOX11, ARHGEF10, PRR16, NR0B1, ITGA5, ZNHIT1, NALF1, EDEM3, LSM7, JPT2, CLN8, PRCP, GPC1, PROM1, L1CAM, PLCE1, RBMS1, MLNR, CHD8, ZNF586,
AKIRIN2-AS1, CPD, ITGB5, EDA, TFPI, TCP10L3, IGHM, C11orf71, NPAT, ASMTL, NR0B2, GRM1, AK2, NREP, TMT1A, TBC1D1, ACSBG1, IL27RA, AFF1, ZNF84, PRPF18, PPP2R5D, TJAP1, PRC1, DBH,
NTRK2, ITGB3, CDHR1, PMEPA1, AKAP9, HSP90B1, IFNW1, REEP5, ATP5F1D, UBQLN2, NPBWR2, ZNF93, ZNF10, PCLAF

Down-regulated or lower (166):
ERG28 SATB1 EGFR RASGRF1 TRAPPC6A GRK3 ALDOC ATAT1 AICDA HESX1 USP14 SPAG7 DENR FGF21 IL1A FADS3 CGGBP1 PIN1 BHMT2 CASP10 ACHE DOT1L BLOC1S1 FAM184A CACNA1I
NFIB PIK3R3 CPS1 ADCY2 ERAP1 FOXO4 EFCAB14 FH ADGRB3 ERBB2 CCDC93 ATP9A ABCD1 FCAR RPS6 H2BC8 ASB1 CDKN2A CENPN ACRV1 CD84 PRKACA CCT3 FCER2 ANXA3
HADHB FN1 DAXX GNPTAB CALCRL AHCYL2 BRD4 ALDOB H2BC5 DHRS2 ABHD17A ABCG1 DEGS1 GNA12 ADAM5 C2CD2 GRAMD1C DUSP3 CYP1A1 CES3 GABRP CIZ1 BCAT1 CHN2 GPR161
ADAM3A ZNF451 DSP ETS2 TMCO1 FBRS BEND5 ARID5B COL4A6 CLINT1 CD47 GFPT1 ACTB CSTF1 CHD3 LRRC41 EXOC2 GAB2 COG4 SIRAL2 TMEM267 ASMT RASA1 TMEM109 AP3S2
CALR TAOK2 DYNLL1 NISCH CLTA STAT5B PRR7 JADE2 CEP57 ELK4 KHDC4 APOC2 COPB2 MFSD1 GAR1 ATIC CHRNG CUL4A HDAC3 NIBAN1 ZNF862 CA12 GABPB1 GEMIN4 LBR
CA5BP1 FLJ42627 EBP CNOT4 ADGRL4 CSH1 DCP1A BBS10 APC2 CCT7 RETREG2 RXYLT1 BLNK FBXO38 CLCN7 CD3G SUGCT AASDHPPT CNDP2 DENND3 FGFR2 NFKB2 CSNK1A1 BTN3A1 DCPS
MEF2C GABBR2 CGA CHTOP CCDC40 AMBN GNPAT CAPNS1 C6orf62 CCDC33 ZNF821 LIPA LSR BMAL1 CAPRIN1 ZNF274
